# CPC006 SW620 6H-2,4-dideoxy-dc-45-a2-0.63

Organism: Homo sapiens
Source: Enrichr library LINCS L1000 Chem Pert
Set type: genes differentially expressed after treatment with a drug or compound
Resource: https://clue.io/

Up-regulated or higher (44):
- NFIB (nuclear factor I B)
- HAUS7 (HAUS augmin like complex subunit 7)
- PIN1 (peptidylprolyl cis/trans isomerase, NIMA-interacting 1)
- INHBE (inhibin subunit beta E)
- B3GALT4 (beta-1,3-galactosyltransferase 4)
- CXCR4 (C-X-C motif chemokine receptor 4)
- CASKIN2 (CASK interacting protein 2)
- RAB11B (RAB11B, member RAS oncogene family)
- CAMLG (calcium modulating ligand)
- ZNF839 (zinc finger protein 839)
- TMEM267 (transmembrane protein 267)
- GP2 (glycoprotein 2)
- ATP6V1A (ATPase H+ transporting V1 subunit A)
- ATP2B1 (ATPase plasma membrane Ca2+ transporting 1)
- LAGE3 (L antigen family member 3)
- DNAH3 (dynein axonemal heavy chain 3)
- L1CAM (L1 cell adhesion molecule)
- ACTG1 (actin gamma 1)
- ZNRF4 (zinc and ring finger 4)
- FXR1 (FMR1 autosomal homolog 1)
- CORIN (corin, serine peptidase)
- ADRB2 (adrenoceptor beta 2)
- DEGS1 (delta 4-desaturase, sphingolipid 1)
- POLR1HASP (POLR1H antisense, pseudogene)
- HTR3A (5-hydroxytryptamine receptor 3A)
- HSPG2 (heparan sulfate proteoglycan 2)
- GUCY1B2 (guanylate cyclase 1 soluble subunit beta 2 (pseudogene))
- ZP2 (zona pellucida glycoprotein 2)
- CASP2 (caspase 2)
- ZNF93 (zinc finger protein 93)
- PPP2R5C (protein phosphatase 2 regulatory subunit B'gamma)
- NOP16 (NOP16 nucleolar protein)
- ZNF84 (zinc finger protein 84)
- ASRGL1 (asparaginase and isoaspartyl peptidase 1)
- ARHGEF17 (Rho guanine nucleotide exchange factor 17)
- CCND3 (cyclin D3)
- AASS (aminoadipate-semialdehyde synthase)
- ACTC1 (actin alpha cardiac muscle 1)
- MRPL24 (mitochondrial ribosomal protein L24)
- PLPP3 (phospholipid phosphatase 3)
- PRAF2 (PRA1 domain family member 2)
- ZDHHC6 (zDHHC palmitoyltransferase 6)
- NPHP4 (nephrocystin 4)
- GFUS (GDP-L-fucose synthase)

Down-regulated or lower (24):
ADRB3, BABAM2, BLK, BMP1, CAMK2B, CHRNB1, CIB2, CLDN7, CLTA, COX7C, DAXX, DUSP26, FEZ2, GATA3, GRN, HCG4B, ITSN1, LMO4, MCOLN1, PCLAF, RETREG2, TCEA2, ZNF821, ZNF91
